# Isoxaflutole Quizalofop-P-Ethyl Mesotrione Heparg GSE114573 2

Organism: Homo sapiens
Source: Enrichr library RNAseq Automatic GEO Signatures Human
Set type: genes differentially expressed between conditions of a GEO RNA-seq study

Up-regulated or higher (250):
AARS1, ABHD4, ABLIM3, ACADVL, ACKR3, ACSL5, ADAM17, AIMP2, AKR1C1, AL513122.2, ANGPTL4, ANK2, ANXA1, AP5Z1, ARHGAP26, ARHGAP35, ARHGEF2, ASNS, ATF3, ATF4, ATP2B4, AVEN, B3GNT5, BACH2, BCL2,
BLTP3A, BOD1, CARS1, CBX4, CCPG1, CCRL2, CCT5, CD55, CDC34, CDCP1, CDKN2B, CEBPB, CEBPG, CHAC1, CHCHD10, CHCHD3, CHKA, CHST3, CLGN, CSF1, CYP1A1, CYP1B1, CYRIA, DDIT3, DDIT4,
DKC1, DLGAP4, E2F6, EDEM1, EEF1B2, EEIG1, EIF1, EIF2S2, EIF4EBP1, EMD, EPB41, EPRS1, ETF1, EXOSC6, EXPH5, FAM86DP, FANCE, FBLIM1, FBXO42, FGFR1, FKBP4, FMNL2, FOXK2, GAB2, GAPVD1,
GAREM1, GARS1, GCC1, GCLC, GCLM, GDF15, GLRX3, GNA13, GPAT3, GPR157, GPT2, GRB10, GSR, GTPBP2, HABP4, HERC5, HK1, HKDC1, HLX, HSPA9, IARS1, ICOSLG, IFRD1, IGFBP3, IL31RA,
IRAK2, IRS2, ITPKA, KCMF1, KCNK13, KCTD15, KIAA0930, KIF21B, KLF11, KLF4, LARP6, LARS1, LHFPL2, LONP1, LRP12, LTBP1, LURAP1L, MAFG, MAP1LC3B, MARS1, MAST2, ME2, MEF2A, MERTK, MICALL1,
MMD, MOCOS, MSC, MTHFD1L, NAMPT, NARS1, NBR2, NDUFAF2, NEBL, NFE2L3, NFIL3, NGFR, NHS, NOP16, NPC1, NPM1, NRCAM, NSMAF, P4HA2, PAPPA2, PCDH1, PCDHAC2, PCK2, PCLO, PDE1C,
PDK4, PGD, PHGDH, PIM1, PLIN2, PLIN4, PMAIP1, POLR1E, POR, PPARG, PPDPF, PPM1E, PPP1R15A, PPTC7, PRDM4, PREPL, PRMT5, PSAT1, QSOX2, RAB3IL1, RAPGEF1, RHBDD1, RNF187, RPF2, RPS6KA2,
RRAGC, RRAGD, RRP12, RSL1D1, RTN4, SARS1, SDSL, SESN2, SH3PXD2B, SLC1A4, SLC1A5, SLC25A33, SLC2A1, SLC30A1, SLC35F6, SLC37A2, SLC38A1, SLC3A2, SLC44A2, SLC6A6, SLC6A9, SLC7A1, SLC7A11, SLC7A5, SLFN5,
SMCR8, SPAG9, SPIRE1, SPRED1, SQSTM1, SRXN1, STK10, STK24, STK32A, STXBP1, SUPV3L1, SVIL, TAC1, TANGO2, TARS1, TBL1X, TCEA1, TDP2, TGIF1, TLK1, TMEM140, TMEM209, TMEM268, TMEM43, TMEM47,
TRAF3IP2, TRAF4, TRIB3, TRIM35, TRMT1, TRPM4, TSKU, TTC39B, TXNIP, UNC5B, UPP1, USP31, USP36, UST, UTP4, VEGFA, WARS1, WWC3, XPO6, XPOT, YARS1, YRDC, YWHAG, ZCCHC14, ZDHHC18

Down-regulated or lower (250):
ANXA13, LTBP3, DNAJC22, H2BC4, ATAD2, PIPOX, LRG1, KIF18B, PTPRQ, CPN1, ALDH4A1, ABCC6, LGALS3BP, CLSTN3, GGT5, PLAC8, HFE, MATN2, SMAP2, PLXNB1, TMPO, IDH2, UGT2B7, SLC22A9, VSIG1,
MYLK, LAPTM4B, ZWINT, OAS3, CTSH, TPX2, PRSS23, MAGED1, CASTOR3P, MCM4, KIF22, LMNB1, CA2, CUX2, NRXN3, SERPINF2, PCDHB6, NEIL3, PCDHB5, CENPO, FMO3, FMO5, TACC3, PLXNC1, PCOLCE,
MYORG, OAS2, CENPU, TP53INP2, COL18A1, ANXA4, CHRD, RTN1, WDR72, TDO2, H2AC11, ANXA8, ABCC6P1, MGAM, GSN, ACSM5, GPER1, ACSM2B, FAXDC2, AHSG, HPD, CADM1, KLHDC7A, DPYD, FMO4,
ABCG8, MXD4, ANXA8L1, SERPIND1, TFR2, FETUB, TAGLN2, H2BC17, FREM2, TNXB, TNFSF10, H2BC5, ANG, BIRC5, GBP7, FAM111A, SPAG5, AFMID, SOST, RRM2, H4C14, H2AC13, TCF19, IGFBP6, SKA3,
UHRF1, ABCA12, AMOTL1, SULT1A1, CROT, COL8A1, C11orf52, MELK, SULT2A1, NELL2, TGFBI, RACGAP1, SPARC, H4C4, H2AC8, IFITM3, SERPINA10, SH3RF2, TP73, C1RL, FANCD2, H1-4, PFKFB3, DIAPH3, SERPINA5,
KIFC1, P3H2, AFM, AGXT2, BCAM, MSI2, ARHGEF39, ESPN, SLC37A4, TJP2, CDCA5, ELMO1, PRC1, KDELR3, NUSAP1, FANCI, FAM20A, H2AC12, ANLN, TK1, TSPAN33, ART4, CCNA2, KIF2C, SCD5,
CLSPN, BMP1, H2AC16, MBNL3, ALDH5A1, H2AC17, H2AC4, NEB, ABAT, C1QL1, ERBB3, COL4A5, SMC4, IGFBP5, PCDHB16, CIT, GGCX, CCDC80, BUB1B, H2BC11, ANK1, ALDOB, GFRA1, ALAD, RAB37,
H3C11, GLDC, H3C13, TMPRSS6, LTBP2, GPX2, GRB7, ASF1B, SLC22A10, H2BC13, C2orf72, GGH, FILIP1L, KRT19, OTC, LDLRAD4, IFI30, MGP, TM4SF1, SLC16A2, INHBC, UNC5CL, RAB15, H3C2, TIPE1,
H2AC7, S100A13, DTL, RPTN, C1orf115, RGS3, RP1-34B20.21, H3C3, PAPLN, KHK, SPTB, H2BC8, PHKA2, FOXA1, ANXA10, NFKBIZ, TET1, GHR, QPRT, SEMA4G, ENC1, ESPL1, CAV1, ACMSD, MKI67,
MDGA1, BDH1, RNF43, HHEX, IRF6, DHFR, ACSM2A, ADH6, CPM, H2AZ2, ATP2B2, GATA4, GAMT, FLG, H1-5, FBLN7, C8G, ELFN2, H3C10, GLYCTK, SLC29A4, SERPINA7, STMN1, ECM2, TMEM14A

Study: GSE114573
